Gene set: HMGCS1
Species: Homo sapiens
Database: Enrichr library LINCS L1000 CRISPR KO Consensus Sigs
Set type: genes differentially expressed after knockdown, knockout, mutation or overexpression of the named gene
Resource: https://maayanlab.cloud/sigcom-lincs/#/Download

Up-regulated or higher (244):
ABCB1, ABCC3, ACAT2, ACLY, ACSL5, ACSM3, ADCY1, ADGRE5, ADM, ADNP, AKIRIN1, AKR1B1, ALPG, AOC1, AREG, ARG2, ARMCX1, ATP6AP1, ATP6V0D1, ATP6V0E1, BCL10, BIRC3, BLNK, CA12, CALB1,
CALML4, CAPG, CCL20, CCL22, CD200, CD58, CD9, CDCP1, CDH1, CDH16, CDKN1A, CEACAM1, CEACAM5, CEACAM7, CEMIP, CFTR, CHAC1, CHGB, CKB, CLCA4, CNIH3, CNIH4, CNN2, COG7, CORO1C,
CTSD, CTSZ, CXADR, CXCL14, DBI, DENND1B, DENND4C, DHCR24, DHRS11, DHRS9, DNAJC12, DUOX2, EBP, ECM1, EFNA1, EIF3F, ELF3, EMP1, ENO2, EPB41L4B, EPCAM, EPS8, EPS8L2, ESR1, ETHE1,
F2RL1, FABP1, FABP3, FAM13A, FAR2, FAXDC2, FBLN1, FBP1, FDFT1, FDX1, FGA, FHOD3, FTH1, GABRP, GCNT3, GDE1, GDF15, GNG4, GPA33, GPNMB, GRINA, HEPH, HERPUD1, HGD, HMGB3,
HMGCR, HNMT, HOXB13, HOXB6, HOXC10, HOXC6, HPGD, HSD11B2, HSPA1A, HTATIP2, IDH1, IGBP1, IGFBP2, IL1R2, IL27RA, INSIG1, IPO13, IRS1, IVNS1ABP, JUP, KDM3A, KDM6A, KHDRBS3, KRT20, L1CAM,
LAMB3, LCMT1, LCP1, LEFTY1, LEPROTL1, LETMD1, LPL, LUM, LY75, MAF, MAN1A1, MAOA, MAP1S, ME3, MFGE8, MID1IP1, MITF, MMP11, MMP12, MMP7, MOSPD1, MSMO1, MUC13, NAT1, NDRG1,
NEDD4L, NEDD9, NFATC3, NNMT, NOX1, NPC1, NSDHL, NT5E, OSBPL9, OXA1L, P2RX5, PDCD4, PELI1, PGGHG, PGK1, PIGR, PLAT, PLEKHB2, PLIN2, PLIN3, PPARG, PPID, PSMD10, PTPRE, PTPRO,
PUDP, PYCARD, QPCT, RAB9A, RAMP1, RAP2C, RFTN1, RNF125, RNF128, SCD, SCGB2A1, SCNN1A, SEMA3C, SERPINA1, SFRP4, SGK1, SH3BGRL3, SHROOM2, SLC20A1, SLC26A3, SLC2A3, SLC2A6, SLC37A4, SLC39A6, SLC3A1,
SLC6A8, SNAP25, SOCS1, SOCS2, SPINK1, SPINT1, SPINT2, STAP2, STC2, STS, STX3, SWAP70, TBC1D4, TCL1A, TFF3, TGFA, TM7SF2, TMEM158, TMEM164, TMEM176B, TMEM53, TMPRSS2, TNFRSF11B, TNIP1, TOX3,
TP53I3, TPST2, TRIM24, TSC22D1, TSC22D3, TTC39A, TUBB2B, TUBB6, TUFT1, UGT8, VAMP8, VAT1, VAV3, VDR, VIL1, WASF1, YIPF5, YWHAZ, ZNF395

Down-regulated or lower (248):
TMEM45A SERPINB4 C1R ROBO1 GGH SLC1A3 GATM SFRP1 ARG1 SLC29A1 MBNL2 CPVL HNRNPA3 S100P ZBTB20 ALOX5 CD36 PLAGL1 CP FRZB SLPI S100A12 PCDH17 ID4 MLF1
GPRC5B TRIP13 HOPX IFI27 PNISR TASOR2 EGR1 SACS TYMS CYP26B1 PNOC COL5A2 FCER1G DSC3 SELL CDKN3 KDM5D PDZD2 APOBEC3B FGFR3 SELENOP S100A8 BCHE CYP4F3 KLF2
CD14 PITX1 TSPAN13 CSTA ELP1 MLC1 HLF FERMT2 ANXA3 ENTPD1 F3 CDCA4 NFIB CALML5 ANOS1 DHFR FNBP1 CAP2 TGFBI RBP1 TYROBP KRT2 DAAM1 KLK6 SCRG1
MGP DMTF1 PTGIS EIF1AY COL4A1 NR2F2 SERPINB5 C1S RASGRP2 GBP1 SPON2 RPS4Y1 FCN1 BAG2 SYNM RNASE2 SKP2 CFD KIF20A C5AR1 CXCL10 SPTBN1 KIF18B SOX11 NEBL
ZSCAN18 GLIPR1 CDC20 CDH2 LYZ TMEM100 HBB C7 CPS1 ADH1B GOLGA8H FKBP11 RAD23A ALDH3A1 ACOX2 PNMA2 AQP3 PDLIM5 PTGDS SUB1 LIMCH1 MPDZ SDF2L1 FCGR3B GYG1
FABP7 LY6D AQP1 KLK5 CDC45 RIOX2 CENPU PON2 QKI MSLN DTNA PRF1 PLSCR4 CCP110 EDNRA KANK2 FXYD6 SERPINB7 KAZN KCNJ8 TRPC1 PEG10 CSGALNACT1 PCLAF S100A9
GZMB WWTR1 COL6A2 DICER1 U2AF1 LYST CTSG ENPEP PEG3 FGF13 DRC9 AHI1 PCNA TYRP1 PRKDC PCDH9 DNAJA3 MCAM GUCY1A1 DZIP1 KRT7 HSPA2 PDLIM2 WT1 AQP4
SERPINF1 LMO4 HMMR LZTFL1 FPR1 SRSF5 DUT PBK SLC24A3 SERPINB2 KLK8 CLU ZFHX4 NINL PDLIM3 RNASE1 VWF SOBP NRN1 RGS5 PTPRZ1 NUCKS1 LTF RHOB SPARC
MCM5 ETS1 RUFY3 HSPB8 KLRF1 SLC4A4 WDR70 AKAP12 PRKCA ANXA6 CA3 CX3CR1 SPEN DSG1 MCM2 TARBP1 ELP5 TPSAB1 ANP32E EIF5A DKK1 LAMA4 ADCY2 CADM1 CENPE
HMGCS1 TCEAL2 DDX3Y ADGRG2 FCGR2A FEZ1 RNH1 CXCR4 ARHGAP29 ASPM STK10 CD163 SPARCL1 ALDH1A3 SPON1 EIF4G1 AKR1B10 PLK2 FUT8 LMO3 TMEM267 CD93 ASPH
